CB-97-LV32_10uM
Homo sapiens, Harmonizome dataset NIBR DRUG-seq U2OS MoA Box Gene Expression Profiles

Dose=10uM, Piperine, MAO-B Inhibitors;MAO-A Inhibitors;ACAT Inhibitors targeting MAOA, MAOB, ACAT1 (Novartis, 638024)

Link: https://pubchem.ncbi.nlm.nih.gov/compound/638024
Set type: drug perturbation
Association: gene-drug perturbation associations by differential expression of gene following drug perturbation
Measurement: gene expression by RNA-seq

Increased expression (1):
BOLA2B
